# CRCGN010_HEPG2_24H:C08

Organism: Homo sapiens
Source: Harmonizome dataset Carcinogenome Chemical Perturbation Carcinogenicity Signatures
Set type: small molecule perturbation
Association: gene-small molecule perturbation associations by differential expression of gene following small molecule perturbation
Measurement: gene expression by L1000 assay

1-phenyl-2-thiourea 20.3 um perturbation at 24 h in HEPG2 (Carcinogenome)

Increased expression (69):
- SMARCD2 (SWI/SNF related BAF chromatin remodeling complex subunit D2)
- NANOS3 (nanos C2HC-type zinc finger 3)
- PRR15L (proline rich 15 like)
- E2F2 (E2F transcription factor 2)
- CARMIL1 (capping protein regulator and myosin 1 linker 1)
- DHX29 (DExH-box helicase 29)
- C2CD2 (C2 calcium dependent domain containing 2)
- RRS1 (regulator of ribosome synthesis 1)
- GFOD1 (Gfo/Idh/MocA-like oxidoreductase domain containing 1)
- ABHD6 (abhydrolase domain containing 6, acylglycerol lipase)
- TATDN2 (TatD DNase domain containing 2)
- MLLT11 (MLLT11 transcription factor 7 cofactor)
- JADE2 (jade family PHD finger 2)
- TESK1 (testis associated actin remodelling kinase 1)
- INPP4B (inositol polyphosphate-4-phosphatase type II B)
- KIFBP (kinesin family binding protein)
- DYRK3 (dual specificity tyrosine phosphorylation regulated kinase 3)
- ZBTB35 (zinc finger and BTB domain containing 35)
- TIAM1 (TIAM Rac1 associated GEF 1)
- MOK (MOK protein kinase)
- HOXA10 (homeobox A10)
- SPTAN1 (spectrin alpha, non-erythrocytic 1)
- AGL (amylo-alpha-1,6-glucosidase and 4-alpha-glucanotransferase)
- CDPF1 (cysteine rich DPF motif domain containing 1)
- INSIG1 (insulin induced gene 1)
- KLHL9 (kelch like family member 9)
- PARP1 (poly(ADP-ribose) polymerase 1)
- TRAM2 (translocation associated membrane protein 2)
- DNMT3A (DNA methyltransferase 3 alpha)
- CCL2 (C-C motif chemokine ligand 2)
- PLPP1 (phospholipid phosphatase 1)
- LPAR2 (lysophosphatidic acid receptor 2)
- SLC25A13 (solute carrier family 25 member 13)
- IKBKE (inhibitor of nuclear factor kappa B kinase subunit epsilon)
- NOSIP (nitric oxide synthase interacting protein)
- HLA-DMA (major histocompatibility complex, class II, DM alpha)
- CRTAP (cartilage associated protein)
- KCNK1 (potassium two pore domain channel subfamily K member 1)
- FPGS (folylpolyglutamate synthase)
- HLA-DRA (major histocompatibility complex, class II, DR alpha)
- MEST (mesoderm specific transcript)
- P4HTM (prolyl 4-hydroxylase, transmembrane)
- ETS1 (ETS proto-oncogene 1, transcription factor)
- PSMB7 (proteasome 20S subunit beta 7)
- SLC4A2 (solute carrier family 4 member 2)
- DOLK (dolichol kinase)
- LCN2 (lipocalin 2)
- MCOLN1 (mucolipin TRP cation channel 1)
- TIMM22 (translocase of inner mitochondrial membrane 22)
- FOXJ3 (forkhead box J3)
- OXCT1 (3-oxoacid CoA-transferase 1)
- FOXM1 (forkhead box M1)
- HBA1 (hemoglobin subunit alpha 1)
- PROCR (protein C receptor)
- ZNF638 (zinc finger protein 638)
- KCNA4 (potassium voltage-gated channel subfamily A member 4)
- PTK2 (protein tyrosine kinase 2)
- STXBP2 (syntaxin binding protein 2)
- MAP2K5 (mitogen-activated protein kinase kinase 5)
- CSK (C-terminal Src kinase)
- ZIC1 (Zic family zinc finger 1)
- STX1A (syntaxin 1A)
- HOXA10-HOXA9 (HOXA10-HOXA9 readthrough)
- DBN1 (drebrin 1)
- ADGRE5 (adhesion G protein-coupled receptor E5)
- ASB8 (ankyrin repeat and SOCS box containing 8)
- TRPM6 (transient receptor potential cation channel subfamily M member 6)
- TCFL5 (transcription factor like 5)
- SLC4A4 (solute carrier family 4 member 4)

Decreased expression (52):
- PEG10 (paternally expressed 10)
- YTHDF1 (YTH N6-methyladenosine RNA binding protein F1)
- COG2 (component of oligomeric golgi complex 2)
- FBXL12 (F-box and leucine rich repeat protein 12)
- NT5DC2 (5'-nucleotidase domain containing 2)
- MAPK13 (mitogen-activated protein kinase 13)
- TARBP1 (tRNA guanosine 2 -O-methyltransferase TARBP1)
- TM9SF3 (transmembrane 9 superfamily member 3)
- HERPUD1 (homocysteine inducible ER protein with ubiquitin like domain 1)
- ZW10 (zw10 kinetochore protein)
- RAI14 (retinoic acid induced 14)
- CD320 (CD320 molecule)
- ZNF586 (zinc finger protein 586)
- NGRN (neugrin, neurite outgrowth associated)
- YME1L1 (YME1 like 1 ATPase)
- LOC124907782 (dual specificity protein phosphatase 22)
- HMGCS1 (3-hydroxy-3-methylglutaryl-CoA synthase 1)
- TIMM9 (translocase of inner mitochondrial membrane 9)
- HEATR1 (HEAT repeat containing 1)
- NRIP1 (nuclear receptor interacting protein 1)
- CORO1A (coronin 1A)
- CCNB2 (cyclin B2)
- RPS5 (ribosomal protein S5)
- VDAC1 (voltage dependent anion channel 1)
- GTPBP8 (GTP binding protein 8)
- HSD17B10 (hydroxysteroid 17-beta dehydrogenase 10)
- BLMH (bleomycin hydrolase)
- TWF2 (twinfilin actin binding protein 2)
- RPIA (ribose 5-phosphate isomerase A)
- SNX6 (sorting nexin 6)
- TCTN1 (tectonic family member 1)
- FOS (Fos proto-oncogene, AP-1 transcription factor subunit)
- PDLIM1 (PDZ and LIM domain 1)
- COX16 (cytochrome c oxidase assembly factor COX16)
- HAAO (3-hydroxyanthranilate 3,4-dioxygenase)
- UFM1 (ubiquitin fold modifier 1)
- DYNLT3 (dynein light chain Tctex-type 3)
- POLR2K (RNA polymerase II, I and III subunit K)
- GSTA4 (glutathione S-transferase alpha 4)
- ZBED2 (zinc finger BED-type containing 2)
- GNB5 (G protein subunit beta 5)
- PTPN6 (protein tyrosine phosphatase non-receptor type 6)
- ALDH1A1 (aldehyde dehydrogenase 1 family member A1)
- ZMAT5 (zinc finger matrin-type 5)
- ASCC3 (activating signal cointegrator 1 complex subunit 3)
- CLCA2 (chloride channel accessory 2)
- MAPRE1 (microtubule associated protein RP/EB family member 1)
- ST6GALNAC2 (ST6 N-acetylgalactosaminide alpha-2,6-sialyltransferase 2)
- CUL7 (cullin 7)
- IQCB1 (IQ motif containing B1)
- ETFB (electron transfer flavoprotein subunit beta)
- FIS1 (fission, mitochondrial 1)
